Organism: Homo sapiens
Source: Enrichr library HDSigDB Human 2021
Set type: gene signatures collected for Huntington's disease research
Resource: https://www.hdinhd.org/

Genes (1530):
SSC5D, TAFA1, MMP14, TMEM200B, THRA, EEF1A1P5, IRX6, MAN1C1, UBE2QL1, YPEL4, DENND2D, MN1, TBR1, KCNJ15, SHISA3, ADRA2C, IFITM10, RAB15, CACHD1, ADAM19, GRIA4, CR1L, NID1, YWHAH, VIP,
CEACAM5, HR, SLC38A8, HCN1, FAT1, KCNJ1, CNN3, TUBA1B, HTR1D, UTRN, MIAT, BHMT2, SC5D, FEZF1, USP17L12, PIK3R1, MAS1, GUCA1A, HSPB6, DACT3, SLIT1, CFAP100, LIX1, USP17L28, TGFBR2,
CPNE7, NGB, EPS8, PANX2, IRX1, ISM2, H4C13, CLDN16, PDCD1LG2, TMEM91, NRP2, C3, HAP1, SUSD2, CHGA, CYP1B1, EEF1A1, PANK1, PRSS1, NHSL1, IL1RAPL2, CAMK2A, LANCL3, FMO2, C7,
CTAGE9, DGKZ, GLUD2, ANXA8L1, BMP3, TPPP, COL23A1, ATP6V1G2, EPHA5, APBA2, KLC1, PSG9, KLF5, PPFIBP1, SLC22A14, AGBL1, ARHGEF5, NEK2, SFTPA2, B4GALNT3, GPC5, KCTD4, TAFA2, POU3F4, HTR2A,
DRD2, SDR16C5, SERPIND1, RASGRF1, RPRM, TIMP1, ENC1, RFX2, RAB37, LTBP2, FOXD4, H4C4, PIP5KL1, ASXL3, ZBTB7C, CD244, PLXNA1, SEC16B, PPM1E, INPP5J, TMEM233, TTC9B, RASD2, ECRG4, FREM3,
CARTPT, CBLN2, HPR, DTNBP1, BEND6, AUNIP, EFNA5, BRSK2, AKAIN1, ACTA2, DRD1, P4HA1, CCDC162P, PNMA3, SCN3B, HCAR2, FMOD, GNG13, CCDC196, TMEM255A, STEAP4, DMGDH, MRC2, TINAG, RETN,
CACNG4, BSPRY, KCNJ3, MALRD1, SRCIN1, TMEM108, FEZF2, TMEM220, ZNF217, ACTG2, LDB2, HOXA10, CSF3R, ID2, USP17L18, PDLIM5, CDC50B, SLITRK4, MYLK3, HDGFL1, ASB2, HPCA, PLCXD3, H4C6, WFS1,
CCND2, TRIM16L, SP8, NTRK1, KCNE5, MPND, SGCG, WFIKKN2, BICDL1, DPP4, THBS4, CCDC88C, PRCD, SDR42E1, ITGB4, PRKG2, ZDHHC22, MYBPC2, FCGR2A, IGSF5, AKR1C4, CRHBP, VSTM2L, CTAGE15, KCNH3,
HBB, PCDHGA11, F3, SCRT2, CYP26B1, ETNPPL, SH3RF2, SLC27A2, POSTN, TXNRD1, HVCN1, ARL15, NHLH1, KLK7, SIRAL1, RAB27A, DRC7, CFAP206, SAG, AHNAK2, TTC22, AMPH, FNBP1L, LRMDA, TMEM164,
PSG3, CA8, MGAM, SDC2, HSPB3, HKDC1, GAL, CSF1, NTNG2, IPCEF1, SPTLC3, TBL1X, PRSS3, HSD17B13, LINGO1, MR1, CACNA1G, STRIP2, KCNMB4, USP17L7, USP17L6P, MAEL, NPPB, NECAB3, CD101,
NQO1, TRIP6, EMILIN3, FADS2, DBNDD1, AOAH, SYNDIG1, UPK1B, C1QTNF9, CCDC3, TGFBR3L, CORT, ZBBX, SPOCD1, USP17L22, EPDR1, PRLR, STX1A, RASL11B, GNG2, SERPINI1, MPPED1, SBK1, SLC43A3, P2RX2,
ACAA2, EPN3, LRFN2, USP17L27, ARHGEF25, NEK6, STAC2, HTR7, SLC6A7, C1S, KCNC2, PON3, TRIM21, HAPLN4, CAMK2N1, TNFSF14, RDH10, GINS3, SOSTDC1, PPP1R1B, PDYN, CCDC177, PAQR4, NOVA1, TMPRSS3,
ZNF697, NR1I3, FPGT-TNNI3K, NT5DC3, KNDC1, HEY2, PRDM8, DRC11, SEMA4F, OLAH, RGS9, VWA5A, DGAT2, PTPN3, MAP1B, USP17L21, GPR26, LEPROT, PRDX4, BHLHA9, KCNJ6, YPEL1, ASB3, IGF2BP2, SIX6,
ANO3, ARPP21, NEXN, PROK2, PAX7, CCDC68, OSBPL3, MYH7B, RESP18, PTPRT, PKDCC, GNAZ, SERTM1, USP17L11, RIMBP2, SUSD5, FBLN5, KLHL14, MAPK8, SYNGR1, FOXD4L1, FOXD4L3, OXR1, NPM2, TMEM275,
SCARA3, VSTM5, PIP5K1B, CFLAR, SLC22A9, MEIS3, ADTRP, NINL, FRS3, CHRNA2, AACS, HPCAL1, PDLIM3, RFTN1, CLMP, PKD1, SPATS2, CXCL1, MYL9, CNIH3, HAND2, KPRP, HNF4A, IL1R2, SATB1,
ROS1, ADRA1D, RAP1GAP2, USP17L19, TTC39C, STK32A, BMP6, CPNE9, SYT1, H4C14, COL1A1, FGF9, ZC3H12C, STMN2, TP53I11, SLF1, CCK, FOXD4L5, SYNDIG1L, CNGB3, ANKFN1, MTCL1, ONECUT2, CDK18, TNNT2,
TSHZ3, RHOC, TRPC5, TRO, RXFP2, MYOM2, PNMT, TUBA4A, EYA1, POU6F2, CCDC85A, CHD5, TMEM178A, PNLDC1, PHKG1, OXTR, KHDC1, RGS20, GRK2, FCGR3B, GPRIN1, LY75-CD302, SMOX, KCNA2, BHLHE22,
DDC, CALB1, TLR4, ATP8B1, GRIK1, TRIM16, ARMC3, FAM171A2, GARNL3, ARHGEF3, SEPTIN6, TMEM266, SPOCK1, STON2, VWA5B2, CARHSP1, LMO4, RAPSN, TRIP13, PALLD, SLC25A30, SLC17A7, AGRN, MEI1, APOC2,
IQSEC3, SLC45A4, FAM217B, ZDHHC14, ITGB5, PABPC1L, VIPR2, GALNTL5, FGF5, ACP5, KMO, POPDC3, HAAO, TNFAIP2, GUCA1ANB-GUCA1A, COPZ2, ITGA9, IRAG1, MSN, CNTN4, TGFBR3, GBX2, SPTSSB, KCNIP3, ECI2,
FABP6, LRRC2, CDKN2B, LRAT, SYT13, DLX5, GRB14, SMOC2, VNN1, IGSF1, GRAMD2A, SLCO4C1, NEUROD2, MDFI, RNF182, RTN3, TNFRSF10D, RASGRF2, MMP25, SLC14A1, FHL2, NUDT17, SPATA13, PWWP3B, SLC35D2,
KCNIP2, OPN4, BICDL2, MGP, TRAF3IP2, CHAT, CHRM3, TAPBPL, FYB2, PTPRU, GPSM1, DAGLA, MARCHF3, PGP, H4C8, HDAC9, TNNI3K, NRN1, ELOVL6, ALDH1L1, ANK1, SEZ6L, SRRM4, USP17L30, ASPN,
CACNG7, SPTBN4, H4C16, KL, SLC30A3, GPR22, USP17L10, GLUD1, CAMK2D, USP17L3, HCAR3, TSHZ2, GFRA1, CNFN, TMTC1, MEI4, PVALB, GALNT14, MLXIPL, PCP4, RFX4, MET, SHD, FHDC1, CDH10,
TYRP1, DNAJB4, LIMK2, NECTIN3, IGFBPL1, APOC1, LRRC3, PAK1, F2RL1, CXCL3, SNCB, KCNS2, TBC1D16, PRKAG3, LAP3, SEC14L5, CDC42SE2, PCDHGA12, SLC60A1, PENK, TNFRSF18, BEND5, NECTIN1, CD48, DDO,
ST6GALNAC2, CABP1, WT1, LRRC10B, SLC8A2, SOHLH1, SERPINB1, LMTK1, PODNL1, SCTR, THRB, KCNC3, TNFRSF1A, LYNX1, LHFPL1, ZNF488, FCN2, HLF, RSPO4, TMPRSS6, KCNV1, RETREG1, PRSS12, SMYD2, PRSS16,
CTAGE4, IL33, NUDT4, AHRR, KRT33A, KCNMB2, VXN, NSMF, TRIM54, ADGRG3, ANKRD34B, FAM162B, PIK3C2G, TRPA1, LY75, NLK, TMBIM7P, BRINP2, RGS4, MEIS3P2, LHX8, SLC1A4, GRIN2A, RGS6, CABYR,
USP17L5, RET, SNAP91, PKD2L1, MID1, NUAK1, LCN15, LAMP5, GPR143, PIK3IP1, LRRC39, RHPN2, EFHD2, CDK14, EML6, KCNAB3, EVI2B, OLFM1, GNRH1, APOL6, USP17L4, CREB3L3, DLEC1, CKMT1B, EPHA3,
ZNF467, RAD51AP2, TMEM45A, AUTS2, HBD, TLCD3B, OPCML, RHBDL3, TBL1Y, OSBPL11, PKP1, UNC5A, PHKA1, TSPAN5, DOCK11, CHODL, SLC67A1, FAM3C, MME, RUSC1, NKAIN2, USP17L13, GNAS, PBX3, SRGAP1,
CCDC136, HK3, EMX1, PDGFRL, GRIN3A, SFT2D2, TNFRSF10B, MAP7D3, CHRNA7, GPX3, EGFLAM, BASP1, PPL, DEFA5, H4C15, MCHR1, RHEBL1, SYTL5, C4A, PCP4L1, PLBD1, EYA2, ITK, HTR1A, ARHGEF28,
EPHX1, MYBPH, AKR1C1, ELK3, ST6GAL2, PGF, USP17L1, ISL1, KIAA0408, PRSS2, ECM1, WDR93, STRIT1, TP53BP2, N4BP3, USP17L2, LIMK1, SV2B, GNG7, USP43, LINC02210-CRHR1, CA4, MAPK10, IQSEC1, CACNA1H,
EMILIN1, CERKL, HRH3, RIMS3, IGLON5, LBHD2, CACNA1F, CNTN6, CIMAP3, DAB1, EXOC3L2, TNFRSF8, CCN6, CARD6, RSPO2, ECE2, TM2D3, SIN3B, EBF2, LPL, ZNF385B, MIA2, EMX2OS, SPEF1, NTSR2,
GSTM2, MSRB1, IDNK, FAS, ARHGAP31, DDIT4L, FHOD3, MAOB, RTN4RL1, COL22A1, VAX1, KCNC1, OGN, ADAM11, SLC35D3, USP17L25, SV2C, GRIK3, TMEM158, MMP2, TTBK2, ADRA2A, SSTR3, DACT2, SH3GL2,
MPZL3, HHEX, AKR1C2, AMBN, MOB3B, ITGB1, YAP1, OSGIN1, SHISAL2B, MANF, DSG3, GPR6, MNDA, PBXIP1, SERPINA5, EFEMP1, ABCG4, CHRNA4, FAM131B, CHN1, FSD1, GRM1, PTPN5, WDR49, RPS27,
ANO6, SPON1, DEPP1, ZFHX2, MAP3K14, VAMP5, WWTR1, PRKCE, WNT9A, PPEF1, PLIN4, CLDN4, BST1, EHD3, ALPK1, YBX2, KCNN3, WNT2, FTL, CA10, HEBP1, H4C12, SRGAP3, ATRNL1, CASQ1,
PDE3A, PMEPA1, STK26, CHST1, GLRA3, KCNK9, CNTNAP3C, NIPAL2, MYH11, ZC3HAV1, DGKH, LRFN4, QPCT, MEIS2, LY6D, CKMT1A, R3HDM1, ISLR, KRT17, CYP11A1, MLIP, OSBPL10, VIM, AQP5, SCN1B,
NFE2, ECEL1, OTOF, TMEM100, EVC2, RASL12, DPP10, USP17L17, PARD3, NEFH, COCH, H4C9, RAB33A, DHRS7C, IGSF21, PNMA8B, BIN2, PDE8B, ZFP36L1, VWA3A, SOX9, LATS2, H4C1, RAB6B, HMOX1,
GABBR2, KCNK12, SFTPA1, BTN2A3P, ARL4C, CHRNA3, PAH, KALRN, TOX2, KIAA1549, THEMIS, GRHL3, PPP1R14C, ADGRV1, ITGB7, TMEM268, NANOS3, CDIN1, UBAP1L, FAT2, PLPP7, SIGLEC24P, JAML, MSMO1, AFF2,
FCGR2B, CNTN3, ANKRD24, KNG1, SLITRK1, RIN2, ANP32E, FGF2, GPT2, GFRA2, RTKN2, CDC42EP4, C2CD4C, FAM20A, ALDH8A1, ANXA8, BTC, ZMYND10, HMGCR, PKNOX2, NKG7, ELAVL4, LIN7A, ARHGAP28, SLC7A7,
UTS2R, RENBP, NCF2, ADCY1, MB21D2, GNG5B, BRS3, C2, STAC, GRP, SYP, CACNB3, FNDC3B, TMEM191C, TFR2, BDNF, FFAR2, TNK1, P2RX6, RIC8B, NCALD, TAC1, PRSS3P2, MYO5B, SLC44A5,
ZNF503, XYLT1, LAMC1, SDC4, SIGLECL1, MAP3K5, CTAGE6, CRHR1, CDK16, TMEM200A, VAMP1, AP3B2, PDE9A, MYO15A, CFAP300, CACNA1I, PASK, CTXN3, NELL2, NKX2-1, FAM114A1, TMBIM1, PRRG4, CPEB3, SERPINF1,
OSBPL1A, CABLES1, GMPR, FREM1, HRK, H4C5, PCDH7, GABRA3, CDRT4, EPHA4, RGS14, GDF7, RORC, CTBS, TRPS1, PCDH19, SPMIP1, PAPPA2, LRFN5, LMOD1, GRM2, AFP, SLC37A2, KCNS1, DLC1,
INSRR, GPR139, TMEM200C, GLI2, TMEM169, HDC, PSG4, BARX2, CRABP1, CD99, SIDT1, NUCB2, KHDRBS3, SHROOM2, AQP1, BAIAP2L2, CPEB1, NREP, QTMAN, PHEX, FOXD4L6, SMYD1, CELF6, NKD2, OPN3,
TNFSF13, PLEKHD1, NTNG1, SFRP2, SELENBP1, MRO, SEMA5B, ENTHD1, SBSN, FXYD6, HTR2C, TIMP3, CBLN1, NPAS1, APOE, PEX5L, CHI3L1, SIGLEC1, IL2RG, PSG8, FUT1, FLT3, PAWR, MFSD2B, NEURL1B,
ABHD1, FOXD4L4, LRRC4, KLHL38, COL20A1, MAMDC2, ABCC8, CNRIP1, CYP21A2, IRX3, SH2D1B, CAV1, KCNH5, FFAR4, PSG7, TBKBP1, FABP7, SDS, ADCYAP1, C4B, GOLT1A, SH3BP2, FCN1, OVOL2, HS3ST4,
ADGRA1, CAMSAP3, TM6SF1, NRXN1, KLHL13, SHISA8, MGST1, OTOGL, ATP11C, PTER, TAGLN, MYRIP, CHRFAM7A, SLX4IP, SLC22A10, ASNS, PPFIA3, TNFRSF10A, GPR88, DIO3OS, CNTNAP3B, MMP9, SNAP23, SYNGR3, GPR149,
NFATC2, STRIP1, FXYD6P3, PSG6, RCN1, RGS22, KCNT1, CDCA5, ADAM32, COL8A1, DCAF6, PHOSPHO1, ARHGEF26, RTBDN, FEV, IL17RA, SLC5A11, RXRG, RANBP17, TRPV6, FZD7, CUX2, ADAM12, RBBP8NL, BTN2A1,
MAPK4, SPAG6, LCN8, TIMP4, GPR137B, MT2A, RNF212, CCDC80, CHRD, ADPRHL1, BMERB1, RAB34, ZFHX3, KIAA1549L, STX19, FBXO40, USP17L20, KLK5, IL1R1, EPCAM, FBXO27, CEACAM1, HEYL, SLC6A17, CXXC5,
FCGR2C, FOXB1, TPD52L1, ERMAP, KCNN1, RHPN2P1, ZNF462, PCDHA5, CAMKK2, CCKBR, USP17L26, LINGO3, LRFN1, TLR5, SLC9A7, CTAGE1, SEMA7A, MEF2C, PON2, DSC1, HIF1A, DIRAS1, SIX3, RBFOX3, MT1X,
TOX, AAK1, RBPMS, BTBD3, PTGER3, NPTXR, NRXN2, CP, HMGCS1, DNAI1, H4C2, NMI, GNG12, IL18RAP, BEAN1, STOM, PCSK1, ST3GAL6, LYPD8, RARRES2, ABI3BP, BPI, SYNC, MYB, TUBB2B,
METTL21C, TRIM3, TOLLIP, CYBRD1, TMEM221, FBLN7, OBSCN, NPPA, NEUROD6, USP17L29, KCTD11, VWC2L, CXCR1, SH2D3C, NPC2, ERBB2, PTPRK, GRM4, RUNDC3A, NOS1AP, RND2, DGKK, CREG2, TMEM151B, PRKCH,
VSNL1, PTPN4, GALNT9, DCLK3, TRIM61, NWD2, CDH22, AHCYL1, EPB41L3, C1QL3, FN1, SNX10, INHBB, SLC4A8, SLC39A4, EIF4E1B, CDH13, KHDC1L, KCNJ9, BCAP29, IL12RB2, HTR1B, PLEKHO2, MFAP4, SYN1,
TESPA1, SLC17A6, MADD, LYPD1, SNCAIP, PDE7B, USP17L15, TMEM65, GPR153, RTP1, UBE2E2, COL26A1, LYZ, ZNF516, PINLYP, KLC2, DHRS3, CALHM1, FXYD7, RXFP1, DCBLD1, KIRREL1, PDPN, CDKN2A, HBA2,
PSG1, ARHGDIG, ALDH4A1, TEX15, LITAF, PRKAR1B, MEIS3P1, SATB2, ALKAL2, ADRA1B, SYNJ2, LAMC2, B3GALT5, HBA1, MYOZ1, ABCA1, SERPINI2, RTN4R, MKX, MYD88, SYTL4, CES1, CSF2RB, PREP, GPR75-ASB3,
IL13RA1, SLC22A6, FMN1, FOXO1, MYBPHL, USP17L24, CDC14A, PSMG3, PCARE, KREMEN1, PLS1, HS3ST2, HS6ST3, PTH2R, ACSM5, TBC1D24, SSBP3, H4C3, CGAS, PPP1R1A, CREB3L1, ATXN7L3, ACSBG1, SLC2A6, CRTAC1,
FCGRT, CFAP52, SULT4A1, MAML2, MIR124-1HG, POU4F1, HOXC10, GNG5, MAP4K2, GEM, CCDC194, KCNN2, CYP21A1P, PDE1A, FAM163B, TERT, PKP3, NTN1, H4C11, LRRC43, SULT1B1, C1QTNF3, SALL2, CES1P1, CHST8,
MAT1A, HTR3B, CTAGE8, CR1, CEACAM7, GPR68, C1QTNF9B, ADAP1, STMN1, NKAIN4, GPRC5C, C4B_2, ASB4, MAST1, AGAP1, SLC22A25, ST8SIA5, MTX2, POFUT3, MYO16, SCRT1, DRGX, COL14A1, RHBDL1, NEUROD1,
SLC25A22, DNAJC5G, CLSTN1, PDIA2, TC2N, TDRD12, TRIM36, IRAG2, KCNT2, LTF, GNA12, PDZRN4, CXCL2, DRD3, GNAL, LYNX1-SLURP2, DNM1, LRP10, SYTL2, PYHIN1, TIPE1, ABRA, PLTP, KRT83, SHANK1,
GRK3, HAND1, SPARC, SFRP4, BTN2A2, CLSTN2, GGT7, RHOBTB1, CNGB1, RAC3, SHISA2, LSM11, RGS8, TH, ACAP1, PLCH2, CADPS2, GMNN, AKR1C3, CEACAM6, ILDR2, FAM81A, PHF21B, ADORA2A, OSR1,
PYGL, RIMS1, FHIP1A, COL5A2, COL1A2, NFATC1, SLC1A5, CNMD, NIBAN1, SELL, KCNC4, FABP3, ABCC12, TBC1D10C, TNFRSF10C, AQP9, TRIB3, HECW1, CD109, INKA2, KCNB2, HP, ATP10D, CNTN5, CDKL1,
LRRK1, CNTNAP1, ANXA5, TMCO4, RERG, ITIH2, LRRC38, SLC44A3, PIP4K2C, DIRAS2, CNTNAP3, RSPO3, FBXW7, CD6, VCAM1, GRIP2, DOC2A, SOCS3, VSTM2B, TDO2, NPL, TMEM176A, COL17A1, CENPF, DMRT3,
PPM1H, DEPDC5, ELF1, GFOD1, TMEFF2, SORBS1, ELAVL2, WNT6, MYO3A, SPMAP2, GPR162, MROH1, SLC26A4, SEMA3C, TMC3, AGT, SBF1, ATP2A3, ARHGEF19, SPMIP7, TRHDE, BNIP5, KRT14, DMRTA1, USP17L8,
SOWAHB, DLX6, SH3GLB2, NPM3, DISP1, NELL1, ABCG8, IGSF9B, HOXA11, TMEM191B, DNAH7, RTN4RL2, RASL10A, FCGR3A, EXTL1, PCDHGA10, CA12, PTPN7, EPHX2, MLC1, PCDHGB6, GLP1R, PIP5K1C, NPTX1, SLC46A2,
GPR75, SSTR1, ITM2C, CPNE4, SHE

Gene set: Genes Changed In Human Asymptomatic HD BA9 Vs HD Caudate GSE129473
Study: GSE129473
